Raf Dfg-Out Braf-Mutant Hyperproliferation GSE74729 1
Homo sapiens, Enrichr library RNAseq Automatic GEO Signatures Human

Study: GSE74729
Set type: genes differentially expressed between conditions of a GEO RNA-seq study

Up-regulated or higher (249):
ATP5F1B, STEAP3, OLFML2A, ASL, HRCT1, VCL, MCTP2, FAR2, PLEKHA6, PRPH, ADGRF4, NTNG1, LTBP2, RAB27B, EHD2, KCNMA1, TNFAIP2, ARHGEF33, LPAR5, AHNAK, ATP10A, ROBO4, AKAP12, STRIP2, CDC42EP1,
MAGEB17, CAST, TSPAN32, DENND2A, HHIP, PFKP, ASMTL, CDKN1A, RASGRP3, PDGFC, IL4R, TGFBR3, FBN1, FOXD1, FAM167A, RPS27L, ITGBL1, ALPK2, KCNJ4, FTL, NT5DC3, ALDH3B1, APBB2, CAPN2, C19orf33,
CPA4, SQSTM1, MTURN, PKM, PSCA, ARHGAP29, DUSP5P1, TJP2, OSBPL6, GABRE, SPIRE1, ARHGAP42, TNFSF9, DENND3, GNGT2, ASAP3, HDAC11, ANXA2, RASSF5, BTNL8, UACA, SERINC2, GPI, DNER, LOXL2,
LARP6, ARHGAP23, AJAP1, MYOF, METTL27, TRIP10, IGFBP6, DPYSL2, AOAH, PRKAB2, EVA1A, KCNJ5-AS1, HECW1, MGAT5B, PITRM1, TES, IER5, ELFN2, CAVIN2, VEGFC, CHI3L2, TMEM154, CLDN5, CORO1C, TRIO,
SOCS2, PALLD, TMCC3, IGFN1, CEP250, C14orf132, PROCR, SYNC, DOCK3, EDA2R, KLHL4, ZNF703, RGS10, EPAS1, BIN1, SYBU, RHOBTB3, BAX, EML1, NADK2, ADAMTS15, TNS1, FOXF2, ENOSF1, SMS,
S100A2, SPTLC3, BMAL2, ABI3, EVC, PDE1A, PTPN14, RNF112, TSPAN10, AHNAK2, SLC31A2, DRAM1, HDLBP, GALNT16, MXRA7, GJC2, NIBAN1, NRIP3, CD70, MYEOV, BCL6B, IL15, HOGA1, S100A4, NPBWR1,
TJP1, TGFB1, CXADR, CYP26B1, TLE1, TRAP1, GALNT7, SLC7A1, ANXA5, FLT4, ZNF385D, FAT1, DYNC1H1, GJC1, PDLIM1, ADAMTSL1, HIVEP2, AC027612.6, CAV1, HNMT, ADGRG5, DUSP3, ABCB9, ANXA6, GALNT15,
TEC, COL6A3, CAMKK1, AKR1B1, BDKRB1, LTBP1, WNT9A, PTGFR, PLCE1, COTL1, SORBS3, IRS1, CTNNAL1, HSPB8, ENTREP2, MYH9, PDCD1LG2, GATA6, SMAD3, DDB2, NAV2, TOR4A, GFAP, RGS3, CD68,
PHYH, GDPD5, VEPH1, CH17-13I23.3, IL18, PAK6, COL21A1, TNFSF15, MSN, SLC1A3, ANK1, SLC8A1, ECSCR, SNAI2, JRK, ADTRP, RAB11FIP5, MIR1915HG, AKNAD1, ETS1, FMNL1, NALF1, KITLG, FYCO1, CDHR4,
ZFPM2, CCN3, ARHGEF5, CDHR3, FDXR, MMP28, PTPN22, TCIRG1, MICOS13, MYLK, VRK2, CCDC69, PEAR1, HEG1, DNAJB5, TWIST2, NHSL3, LY6K, LRRK1, C11orf21, EMP3, SH3BP4, GFPT2, CFL2

Down-regulated or lower (250):
NTSR1, SALL1, SPRED3, RNF152, PRSS12, SYTL4, FGFRL1, SDC4P, GRM8, ZNF618, TRIB2, EFNB1, ABHD17C, PCK1, SH2B3, SGPL1, PDE9A, TIPE1, FA2H, SYTL5, EFNB3, PHC2, EGR1, KRT79, RNASET2,
VDR, PDE10A, PLEK2, ETHE1, LMO4, CLIC5, KCTD15, SOX11, ELMO1, DMKN, POF1B, FLRT2, FBXO32, KRT23, LIPK, CTB-85P21.1, NCKAP5, PCDH18, TMX4, CRISP3, SHROOM3, ZNF454, KLRC4, AMOTL1, ACKR3,
ATP8A2, CHCHD3P1, MUC6, ST8SIA5, ATP6V0A4, KCNJ12, RP11-486B10.4, SLC44A1, ICOSLG, OLFM3, CD96, RIPOR2, FNDC5, DTX1, GNAS, KLRK1, LONP2, CPVL, PRRX2, HCN1, TWIST1, TLE3, EGR2, NPTX2, PTPN3,
TIMP1, SELENON, LEF1, OSBPL10, IL17RD, ACSS2, RP1-43O17.1, PLOD1, TAGLN3, LIPM, MCOLN3, COL4A5, RP11-471J7.1, OAF, CHST11, MEOX2, LCE1C, TSPAN6, INTS4P2, ACP3, GABRR1, OPRD1, RP1-20N18.10, PRELID3B, TNFRSF21,
PRKAR1A, TOP1, PNOC, WWTR1, B3GAT1, SLC7A11, ANXA8L1, HMGA2, MANSC4, VIT, RCAN3, GRXCR1, IGSF3, EMP1, JAG1, FRAS1, CXCL11, LCE1B, PXYLP1, CTSZ, SFMBT2, SPRY2, FARP1, CAMP, CREM,
MOSMO, CADM3, EYA1, SYNPO, MARCHF10, PTPRU, THSD4, TUBB1, PRSS3, ST6GALNAC3, PTGFRN, CNTNAP3, ABHD6, DLX1, MMP1, TIAM1, IFNLR1, MANSC1, SULF1, CDCP1, MCF2, ITM2C, INAVA, TRIM62, PDLIM5,
SALL4, TMEM108, LCE5A, TLR4, FRMD4B, KCTD6, ACE, INHBA, DDX5, PLAUR, DLG3, SLC38A11, IL13RA1, PXN, SLC20A1, NSG2, HIVEP3, USP43, IL13RA2, GABARAPL1, AADAT, EIF4A2, ZP4, LIMCH1, KRT13,
HPCAL1, CACHD1, TRIL, ELOVL3, PTPRG, SUCLA2P3, CCNG2, DSC1, FLRT3, MOXD1, PSPN, AQP3, CRELD1, DLX2, NCOA7, PDGFRA, EPHA4, GRAMD1B, ERCC1, MYB, GPR153, KIAA0040, SPRY1, CSRP2, FAM8A1,
MFAP2, NPAS2, PPP1R1B, PIK3R3, ANKRD30BP2, ANGPT1, RHOV, PTGES, ANKH, POU2F3, AIM2, CFAP52, DACT3, REM1, SLIT1, LRATD2, RP11-65B7.2, ABCA12, FIBCD1, HOXA5, GALNT2, AGTR1, RNF182, KIF26B, SIRPB1,
FRG2, ZNF462, ATP5F1E, BARX1, EPCAM, SNED1, KCNN4, DUSP6, ADD3, CD200R1, SIAH1, ITGA1, LDHAP4, FRMD3, TGFA, LYPD1, CHGB, MCL1, CHSY1, SRPX2, FGFR1, GPRIN3, IL27RA, ETV4, FNBP1L
